Up-regulated Genes In Cerebellum Of 1 D ATXN2Q127 Mice E-MTAB-6293
Homo sapiens, Enrichr library HDSigDB Human 2021

Study: E-MTAB-6293
Set type: gene signatures collected for Huntington's disease research
Resource: https://www.hdinhd.org/

Genes (26):
HBE1, SOCS5, SERPINB12, MBD3, GSTO2, KRT24, STMN4, AKR1B15, ATOH7, HBG2, CRIPTO3, RRAGA, TPT1P8, HSD17B11, HBG1, AKR1B10, ALPP, ALPI, CAPN11, CRIPTO, ALPG, TPT1, CABP2, ZFP42, UQCRQ,
ABCB5
